Organism: Homo sapiens
Source: Harmonizome dataset NIBR DRUG-seq U2OS MoA Box Gene Expression Profiles
Set type: drug perturbation
Association: gene-drug perturbation associations by differential expression of gene following drug perturbation
Measurement: gene expression by RNA-seq

Increased expression (11):
- MYL6 (myosin light chain 6)
- RPS21 (ribosomal protein S21)
- BLVRB (biliverdin reductase B)
- RBM8A (RNA binding motif protein 8A)
- CCT3 (chaperonin containing TCP1 subunit 3)
- RPS29 (ribosomal protein S29)
- ARF6 (ARF GTPase 6)
- TRPV3 (transient receptor potential cation channel subfamily V member 3)
- RPS14 (ribosomal protein S14)
- RPL35 (ribosomal protein L35)
- ANAPC11 (anaphase promoting complex subunit 11)

Decreased expression (1):
- CYTL1 (cytokine like 1)

Gene set: BB-78-LT85_1uM
Dose=1uM (Novartis)
